GSE149294 DOXY tet-shRSPO3 GlutealAdipocytes
Homo sapiens, Enrichr library Diabetes Perturbations GEO 2022

Study: GSE149294
Set type: genes differentially expressed in disease samples or models against controls
Resource: https://appyters.maayanlab.cloud/#/Gene_Expression_T2D_Signatures

Up-regulated or higher (152):
JSRP1 SMCO1 AIPL1 ALX4 TM4SF19 ELFN1 HCN4 LIPM GPR39 TDRD12 SLC8A2 RBMXL2 DES SLC35F1 PPP2R2B CX3CL1 SLC6A11 SPP2 PDPN PGBD5 SLC9A2 ACTBL2 FAM181B GHRHR STON1-GTF2A1L
B3GALT5 RAPSN SULT1C2 CCNJL CIB4 TAC1 AMIGO3 CCDC177 ADORA2A OTOP2 NR0B1 GZMM VWC2 CYP26A1 WNT9B GIPC3 UPK2 TXK MYPN BCO1 DUSP9 CRP KLK14 IYD LRRC70
CYP26C1 S100A14 KCNC3 GPRIN3 CHRNE SYNPR CCDC188 EOMES ANKRD23 SERPIND1 HEPN1 FOXA1 ZP1 SYCP1 SNURF ADAM21 PLAC8L1 IL17B SERINC4 ZNF157 SYT5 ASB5 CDRT4 HYDIN IGDCC4
RLBP1 EPGN TRIML2 CORO7-PAM16 KIF25 AADAC EFCAB9 RAD21L1 NDUFC2-KCTD14 GBGT1 CCR6 STK31 OTX1 SLC6A9 SLC7A13 ZDHHC11B CXCR5 OR2A4 ADGRL3 PRG2 TTC29 ANKRD20A1 BATF2 OR51E2 VWA3A
GALNT8 KLF18 HMSD HTR3B ATP10B SIDT1 MAFB ALOX5AP SPDEF TBC1D3I BTN1A1 PRLR GNAT1 FSIP1 FGD5 SELPLG GPSM3 CFAP144 IL37 UMODL1 GRIN2A GPR183 PSG8 IL9R VSX1
HPCAL4 LILRA2 CPNE4 GUCY2D LILRA6 MCF2L CYP2B6 OR2B2 ZNF853 ALDH8A1 CDRT15 CSH1 DYDC1 ZNF835 TFAP2A NCCRP1 OXCT2 PRH1 DENND1C LMX1B UGT1A7 MYBPC3 ALPP TYR SIGLEC16
BTG4 SBSN
